# CRCGN009_HEPG2_24H:M07

Organism: Homo sapiens
Source: Harmonizome dataset Carcinogenome Chemical Perturbation Carcinogenicity Signatures
Set type: small molecule perturbation
Association: gene-small molecule perturbation associations by differential expression of gene following small molecule perturbation
Measurement: gene expression by L1000 assay

hydrazobenzene 40.4 um perturbation at 24 h in HEPG2 (Carcinogenome)

Increased expression (21):
CIAO3, CHMP6, UBQLN2, IKBKE, MAPKAPK5, DNMT3A, P4HTM, GFOD1, DCUN1D4, PPARG, MEST, ADGRE5, GNAI1, TXNRD1, GPER1, GSTZ1, CEBPD, ALAS1, LPAR2, GDPD5, CHN1

Decreased expression (28):
PCNA, HSD17B11, KDM3A, CASP7, PCCB, SLC7A5, NT5DC2, TM9SF3, ST6GALNAC2, HMG20B, HERPUD1, CDC20, TLR4, CNDP2, VAT1, RBM15B, AURKA, NRIP1, TARBP1, SCAND1, FABP5, PPP2R3C, LDHD, CDC25B, CCNH,
ID2, GNAS, AKAP8
